Organism: Homo sapiens
Source: CM4AI KOLF21J CRISPRi Gene Perturbation Atlas, Harmonizome

Up-regulated genes (243):
PI4K2A, NPIPB7, ELF4, C7orf57, SORD, MPIG6B, KCNU1, ZIC4, AGAP3, PSKH2, MISP3, TGM1, SMIM35, OIT3, CYP4F12, TRAF3IP3, MANSC4, NTRK2, CYP2F1, MYOM3, NPR3, TMEM156, DGCR6, TEKT5, MFSD2A,
NNAT, PDLIM2, TMX2, ZNHIT1, HSF4, TSPAN1, OSTC, C12orf56, KCTD21, SFTPB, RNF167, TMEM238, MYH13, CD6, ITPKA, FBXL13, CYP3A4, CD19, OLFML1, GATA1, MUC13, SULT6B1, C1QTNF9, ARHGAP25, SLC35E3,
C20orf204, VSIR, SLC23A3, ANO3, AGAP2, CCNB1, MCOLN3, C20orf144, CLEC6A, CYP4B1, PADI6, SAMD5, RECQL5, SLA2, RNF151, RTL9, CD5, GSTT2B, C11orf97, CLRN1, OR5A2, PNMA5, ANKRD2, ADAD2, RSL1D1,
PLCZ1, CHRD, VWA3A, GNB3, ALKBH3, TBXA2R, GOLGA8T, KCNA2, IL5, ABCC11, DLK1, OTC, MS4A4E, KLF4, IL17REL, PADI1, SPINK6, STX2, PLA2G2A, EVPL, NMB, PCNA, OR7C1, MSX2, LOC124902436,
SYCP2, CRLF2, GBP6, PTGDR, FAM151A, LRRC55, MED11, OLIG1, PPP1R14C, HS3ST6, FLACC1, SERPINA10, CLCA1, NXPH3, LTK, PTGER2, CX3CL1, ALX4, KHK, SP6, BPGM, C7, SLC22A2, SLCO2B1, TAS2R5,
TNFSF13, CHCHD3, IMPG1, ZNF429, PRSS22, AMH, LRRC49, GASK1B, GPBAR1, KLF9, CT55, NRSN1, ADAP2, FXYD2, SNX31, PSMB3, LCP2, AXDND1, GCM1, GLIPR1, BIN2, SLC22A13, CCDC116, APOBEC2, IL11,
CTF1, EPHB3, PROX2, TRIM55, SPHKAP, PRR35, LRRC73, CLRN3, MT3, DDX20, WFDC6, MRPL47, CLEC18A, TNFSF10, GZMM, KCTD10, GJB1, COX7B2, PPP1R3C, UBXN2A, OR51B6, OR10A6, PLGLB1, CRYGA, SCGN,
TMEM222, ABCE1, STEAP4, CRIM1, PRG4, GRIN3B, CYTIP, CLDN3, EPX, CCDC78, LRRC61, EME1, NAGPA, DAW1, RILPL2, MYOT, ATP5MC3, KCNK9, ARSH, LRRC24, RNF13, CTSC, SMIM38, CCNO, ERICH3,
CD300A, NPPA, PRR29, NUTM2D, EPB42, VSX2, TNFRSF13B, HBG2, CHRM1, HTATIP2, RUFY4, YJEFN3, HES3, DGKE, GRAPL, GGTA1, FFAR4, TAS2R46, GNG8, EPN3, FNDC1, GPR35, PITPNM1, ZNF260, SPOCD1,
MAMLD1, LRRC32, LEP, LILRB3, GTF3C6, VXN, FOXL1, ATAD3C, HNRNPA0, RAX2, GNA15, CAVIN2, SLC46A3, LDHC, SPMAP1, NIBAN3, ZDHHC17, WLS

Silenced gene: ZNF131
